Set: CPC009 VCAP 6H-trichostatin a-10.0
Species: Homo sapiens
Database: Enrichr library LINCS L1000 Chem Pert
Set type: genes differentially expressed after treatment with a drug or compound
Resource: https://clue.io/

Up-regulated or higher (105):
AAGAB, ABCC8, ACKR4, ACOX3, ACRV1, ADH5, AKAP9, ALAS1, ANK1, ANKRA2, APIP, APOE, APOOL, APPBP2, ARF3, ARHGAP28, ARHGAP33, ARHGAP35, ARID1A, ARSD, ATP6V0A2, AURKA, AVP, BAP1, BEST2,
BHMT2, BMP15, BZW1, C11orf71, C1QA, C1QB, C6orf120, C9orf40, CA12, CACNA1D, CALU, CBFA2T2, CCDC144A, CCDC59, CCKBR, CCNA1, CCR3, CD44, CD8B, CDO1, CHMP6, CHRDL1, CLCN3, CNNM3, CRYGA,
CRYGB, CRYGC, CXCL11, DDX52, DHRS12, DMTN, DPT, EIF2D, EN1, EPB41L1, EPCAM, EPHA3, EPS8L1, ETAA1, GADD45A, GBE1, GHR, GNAI3, GNAQ, GPX1, GRB7, GRTP1, H2AX, HES1, HK2,
HSPH1, IGHM, ISOC1, KIF15, KIF17, KIR3DL1, LAP3, MAP3K4, MELK, NFIB, NOTCH1, NPTN, NPTX1, P4HTM, PLS1, POGLUT2, PRCP, PRKCQ, PTPRC, PTPRF, RASA1, RIPOR1, SLC37A4, STK10, STUM,
TEDC2, TMEM97, USF2, ZNF586, ZNF593

Down-regulated or lower (94):
- AASDHPPT (aminoadipate-semialdehyde dehydrogenase-phosphopantetheinyl transferase)
- ADD3 (adducin 3)
- AKT1 (AKT serine/threonine kinase 1)
- APAF1 (apoptotic peptidase activating factor 1)
- APC2 (APC regulator of Wnt signaling pathway 2)
- APOBEC1 (apolipoprotein B mRNA editing enzyme catalytic subunit 1)
- ARAP2 (ArfGAP with RhoGAP domain, ankyrin repeat and PH domain 2)
- ARHGAP25 (Rho GTPase activating protein 25)
- ARHGAP33 (Rho GTPase activating protein 33)
- ARHGAP44 (Rho GTPase activating protein 44)
- ARID4B (AT-rich interaction domain 4B)
- ASGR1 (asialoglycoprotein receptor 1)
- ASPN (asporin)
- ATOX1 (antioxidant 1 copper chaperone)
- ATP2C1 (ATPase secretory pathway Ca2+ transporting 1)
- ATRX (ATRX chromatin remodeler)
- ATXN1 (ataxin 1)
- AURKA (aurora kinase A)
- B3GALT1 (beta-1,3-galactosyltransferase 1)
- BAD (BCL2 associated agonist of cell death)
- BBIP1 (BBSome interacting protein 1)
- BIN1 (bridging integrator 1)
- CADM4 (cell adhesion molecule 4)
- CAMK2G (calcium/calmodulin dependent protein kinase II gamma)
- CASP3 (caspase 3)
- CCHCR1 (coiled-coil alpha-helical rod protein 1)
- CCL17 (C-C motif chemokine ligand 17)
- CD84 (CD84 molecule)
- CHD3 (chromodomain helicase DNA binding protein 3)
- CLCA1 (chloride channel accessory 1)
- CLEC7A (C-type lectin domain containing 7A)
- CROCC (ciliary rootlet coiled-coil, rootletin)
- CSGALNACT2 (chondroitin sulfate N-acetylgalactosaminyltransferase 2)
- CSPG5 (chondroitin sulfate proteoglycan 5)
- CYP2A7P1 (cytochrome P450 family 2 subfamily A member 7 pseudogene 1)
- DAXX (death domain associated protein)
- DCAF11 (DDB1 and CUL4 associated factor 11)
- DDX43 (DEAD-box helicase 43)
- DDX46 (DEAD-box helicase 46)
- DHRS2 (dehydrogenase/reductase 2)
- DIAPH1 (diaphanous related formin 1)
- DKK3 (dickkopf Wnt signaling pathway inhibitor 3)
- DMAC2L (distal membrane arm assembly component 2 like)
- DMP1 (dentin matrix acidic phosphoprotein 1)
- DNAH17 (dynein axonemal heavy chain 17)
- DNAJC4 (DnaJ heat shock protein family (Hsp40) member C4)
- DSP (desmoplakin)
- DUSP4 (dual specificity phosphatase 4)
- EED (embryonic ectoderm development)
- EIF1 (eukaryotic translation initiation factor 1)
- EIF5A (eukaryotic translation initiation factor 5A)
- ELK4 (ETS transcription factor ELK4)
- FBXO11 (F-box protein 11)
- GFPT1 (glutamine--fructose-6-phosphate transaminase 1)
- GHITM (growth hormone inducible transmembrane protein)
- GORASP2 (golgi reassembly stacking protein 2)
- GPR161 (G protein-coupled receptor 161)
- GZMB (granzyme B)
- HBB (hemoglobin subunit beta)
- HEG1 (heart development protein with EGF like domains 1)
- HHEX (hematopoietically expressed homeobox)
- HLA-DMA (major histocompatibility complex, class II, DM alpha)
- HLA-DRA (major histocompatibility complex, class II, DR alpha)
- IL21R (interleukin 21 receptor)
- ING1 (inhibitor of growth family member 1)
- JMJD6 (jumonji domain containing 6, arginine demethylase and lysine hydroxylase)
- KARS1 (lysyl-tRNA synthetase 1)
- LINC01565 (long independently transcribed non-coding RNA 1565)
- LYRM1 (LYR motif containing 1)
- MAPKAPK2 (MAPK activated protein kinase 2)
- METRN (meteorin, glial cell differentiation regulator)
- MOG (myelin oligodendrocyte glycoprotein)
- MYL9 (myosin light chain 9)
- NOSIP (nitric oxide synthase interacting protein)
- NUP133 (nucleoporin 133)
- NUP93 (nucleoporin 93)
- OXA1L (OXA1L mitochondrial inner membrane insertase)
- OXCT1 (3-oxoacid CoA-transferase 1)
- P2RY13 (purinergic receptor P2Y13)
- PCM1 (pericentriolar material 1)
- PRDX6 (peroxiredoxin 6)
- PTPRJ (protein tyrosine phosphatase receptor type J)
- PUM2 (pumilio RNA binding family member 2)
- RAB3GAP1 (RAB3 GTPase activating protein catalytic subunit 1)
- RFX5 (regulatory factor X5)
- SHB (SH2 domain containing adaptor protein B)
- SMNDC1 (survival motor neuron domain containing 1)
- SPATA6 (spermatogenesis associated 6)
- SPTAN1 (spectrin alpha, non-erythrocytic 1)
- TIMM17B (translocase of inner mitochondrial membrane 17B)
- TRAPPC6A (trafficking protein particle complex subunit 6A)
- TRMT5 (tRNA methyltransferase 5)
- TRPV6 (transient receptor potential cation channel subfamily V member 6)
- TUBB6 (tubulin beta 6 class V)
